Organism: Homo sapiens
Source: Harmonizome dataset LINCS L1000 CMAP Signatures of Differentially Expressed Genes for Small Molecules
Set type: small molecule perturbation
Association: gene-small molecule associations by differential expression of gene following small molecule perturbation
Measurement: gene expression by L1000 assay

Increased expression (15):
AARS1, ASNS, BCAM, CREB3L2, DDIT4, EIF4EBP1, EPRS1, HMOX1, PAGE4, PCK2, PDZK1IP1, PHGDH, SHMT2, TSC22D3, VEGFA

Decreased expression (8):
1060P11.3, CA12, CELF2, ITGAE, MAPK6, PUDP, TFRC, ZIC1

Gene set: BRD-A25004090_erastin_MCF7_24.0_h_4.8_um
